Organism: Homo sapiens
Source: Harmonizome dataset CM4AI KOLF21J CRISPRi Gene Perturbation Atlas
Set type: gene perturbation
Association: gene-gene perturbation associations by differential expression of gene A following perturbation of gene B
Measurement: gene expression by RNA-seq

Increased expression (352):
FOXI3, RNF222, EPCIP, GH2, NHLH1, GSTM3, NME8, C6orf52, GFAP, SHC4, TTBK1, MGARP, ADAMTSL2, COL9A2, BAIAP3, SH3TC2, MS4A12, DPF3, MADCAM1, HRH1, PLET1, SPAAR, SERPINB4, CD248, C5orf47,
GRM1, ANKRD61, BNC1, SYBU, BSND, IGFL2, SSTR5, CIITA, CD19, SULT1A2, CELF6, PKP1, HGD, GABBR2, PGAM2, HORMAD1, ECEL1, ZNF816, NXPH3, VSTM2L, SCGB3A1, FOLR2, SLC23A1, ALPK2, SLC5A11,
OVCH1, REM2, AIPL1, DNAH2, PANO1, RNASEL, GPR78, DUS1L, ZNF485, MEIG1, RBP5, KRTAP13-4, PSD4, SPHK1, TP53TG5, KCNRG, SP7, SPRR1B, HAS2, KIAA2012, CD68, LRRIQ4, SPINK13, BMP2, CLCN1,
AIRE, CPLX1, PNMA5, KISS1R, IRX1, ACTG2, IL12RB1, SPI1, PLCZ1, CYP2C8, MYZAP, LMNTD1, TMPRSS6, ZNF441, PCP4L1, SELL, TBX10, DYNLRB2, NPIPB8, GDF6, FRK, ALX3, GPX2, KY, SPMIP3,
MYMK, TENT5D, CCDC196, CHCT1, VXN, SLC49A3, MINAR2, SMIM38, RIPOR2, STING1, SEPTIN14, SELP, DEFB108B, DDTL, PP2D1, C5, SVEP1, PRB4, ACOT1, LIPK, DNAI1, NCAN, ZNF582, SIX1, FOLR1,
MYO7A, LRRD1, CHADL, SLC5A1, ROBO4, CCDC17, VIT, SCN10A, MTMR11, NR0B1, CLDN23, CDKN2A, CDK5R2, ARMS2, NPFF, SLC12A1, C1QTNF1, PDE1B, C1orf162, ULBP3, NR1I3, FAM178B, NPPC, CTF1, SCT,
ABTB1, SLC11A1, CDH10, HSD17B1, TBXA2R, FAM209B, ODF1, ENTPD8, ENTPD3, PCDHGA7, LMOD3, SYNPO, ITM2B, F11, BRDT, SMKR1, ERICH6, OR56A1, CEBPE, AMIGO1, HDAC8, RAD51AP2, RSPH10B2, AQP6, KRT222,
FAM222A, DCLK3, ISLR, TEKT1, PCDH19, CTSO, LYPD5, CDH22, ORM2, LDLRAD2, KLHL17, KCNA3, TTC29, SLC17A7, BTG4, DLEC1, GALNTL5, UPK1B, PLAC8, VAV1, PCDH12, TAS2R20, CER1, ZCCHC12, CNTD1,
TTC16, EPHA10, VSTM1, SLC4A3, ZGLP1, AMH, SV2C, FERMT3, UPK1A, MYF6, STAB1, TRAF3IP3, TRIM29, NBPF8, NLRP2, CLCNKB, ACKR3, ARL11, DMRTC2, MAPK8IP2, GPR50, TOPAZ1, LPA, GRAPL, FICD,
RGR, NACA2, DACT2, CACNG3, ZFP36, PTGDS, ACAN, PAGE2B, DDX4, ZNF319, ALAS2, MARCHF2, CCDC175, NFIX, PDLIM4, NBPF12, NADK, LSS, ZNF83, NGLY1, TBPL1, NFAT5, TTYH1, IFT22, HYAL3,
GABPB2, TDRP, GALR1, PLCD1, ORC2, GRINA, AGO1, AAGAB, AKR1D1, ENPP3, PRDM7, NF1, SPDYE6, PRSS27, HCLS1, TSGA10, ELMO1, ITGA1, ACSBG2, TUFM, XYLT1, PLEKHA4, MTA3, RASA2, ATP2B4,
BET1, PIGL, SELENOF, C1orf50, DNAI4, SPATA7, IGSF8, ZNF431, CCND3, SYTL2, SYNPR, NCK2, COL11A1, NDUFAF7, HSD17B11, PCDH10, ERBIN, PPIE, RFFL, SPATA6, ZNF487, NBPF14, SCN1A, KIFC2, FCHSD1,
TNFSF13B, FUT4, ITPK1, KLK8, GPD1L, NPY5R, ARID5A, SMOC1, TPRA1, DDX41, PLXNA2, RNF43, IFT43, CCNY, XRCC2, SNED1, TBC1D13, ATP8A1, MERTK, DNAAF9, DISC1, TTC7B, YEATS4, SORCS3, CAMSAP2,
SEPHS1, DNER, FIP1L1, AP3S1, CCN1, ORAI3, PRRG4, ZDHHC4, KCNT2, CCDC40, SMIM14, WDR26, STX7, TSPYL4, PINK1, SLC25A46, HERC3, PSME1, RAC1, LNPEP, HIBADH, BICRAL, FXR2, KIF27, ZNF318,
GPC5, DNAJC30

Decreased expression (201):
PABPC5, ARHGEF37, FAS, FIBCD1, TMOD2, RALGAPB, TSR1, PWWP2B, SCARF1, CORO2A, CLEC11A, CRACR2A, ACTR1B, TMEM201, C2orf92, TMEM242, POC5, PTGES3, DOHH, LYST, LAMA4, ABCC3, PI15, MAFA, NODAL,
ECSCR, COL6A6, MEP1B, KBTBD12, LIMS2, G0S2, ZNF517, RASL12, SWT1, GHR, ANKRD37, OPLAH, RASGRP3, C1orf202, CFAP141, TMEM272, CPN1, MUC19, INSYN2B, CCDC27, SLC22A8, ZNF230, ZNF837, CEL, FARP1,
H2AZ2, MAP3K3, YTHDF3, GABRG2, KCNG3, GPI, GRIN2D, GTPBP3, BCLAF1, NOS1, NATD1, MOSPD3, ENO3, ZNF14, BMP4, ZNF256, PPP1R8, NALF2, KBTBD6, CCDC200, RPL22L1, TIAM1, ZNF35, JPT1, KDM1A,
PSAT1, HAVCR2, FUZ, GPR37, DIPK2A, MAP2K2, LMNB1, TPX2, GSPT1, CHCHD1, ARPC1A, DPYSL2, NKAIN1, STK40, IGF1R, ZBTB14, ZNF75D, ZNF250, FSCN1, CALB1, SLC4A7, WDR75, CANX, SELENOH, HSP90AB1,
ITM2A, MBLAC2, MTCL2, SLC33A2, DNAJC2, KLRG1, WDR45, GREB1, ATP5MC2, H2AX, GPR135, B4GALT7, DDIT3, BST2, UROD, SEC61A1, ALDOC, RP9, TMEM33, EED, HNRNPH3, P2RX5, ZNF879, PIM1, XRCC5,
ANP32E, KYAT1, POLH, MAGEF1, METTL13, SLC2A8, POLM, G3BP1, KCTD10, CRYGD, THAP7, ARHGEF18, PTMA, ERI3, TMPO, NAA15, POP1, DNAJA3, CCDC106, RNPEP, RANBP1, DGCR8, CDK5R1, RPN2, DNAJC10,
HNRNPF, GRSF1, RNF113A, GTPBP2, ZNF770, HSPE1, ZBTB11, NNAT, ANKMY2, DKC1, MED17, PLSCR3, SAP18, IGDCC3, YBX1, RPL7, AP1S3, PLPP5, AMD1, WDR44, MAT2B, PLEKHG4B, CYCS, TADA3, PABPN1,
DTL, KRTCAP3, WDR86, CSRNP2, HAUS6, SH3D19, TGFBR3, CORIN, CEMIP2, ARPP19, TBC1D10A, BTN2A2, ZSWIM7, MAPRE3, ZNF747, SLC10A1, LIMS1, CCT6A, DHX57, PRELID3B, YBX2, SPIN2B, C1QL1, GPR173, HS6ST1,
RBBP4

Gene set: TTI2
TELO2 interacting protein 2. This gene encodes a regulator of the DNA damage response. The protein is a component of the Triple T complex (TTT) which also includes telomere length regulation protein and TELO2 interacting protein 1. The TTT complex is involved in cellular resistance to DNA damage stresses and may act as a regulator of phosphoinositide-3-kinase-related protein kinase (PIKK) abundance. [provided by RefSeq, May 2013] (NCBI Entrez Gene Database, 80185)
